Organism: Homo sapiens
Source: Harmonizome dataset LINCS L1000 CMAP Chemical Perturbation Consensus Signatures
Set type: small molecule perturbation
Association: gene-small molecule associations by differential expression of gene following small molecule perturbation
Measurement: gene expression by L1000 assay

Increased expression (1):
- SNAP25 (synaptosome associated protein 25)

Gene set: tryptamine
An aminoalkylindole consisting of indole having a 2-aminoethyl group at the 3-position. (Chemical Entities of Biological Interest Ontology, CHEBI_16765)
